Gene list: LJP005 HT29 24H-BYL719-10
Species: Homo sapiens
Database: Enrichr library LINCS L1000 Chem Pert
Set type: genes differentially expressed after treatment with a drug or compound
Resource: https://clue.io/

Up-regulated or higher (119):
- ABHD4 (abhydrolase domain containing 4, N-acyl phospholipase B)
- AMIGO2 (adhesion molecule with Ig like domain 2)
- ANKRD36B (ankyrin repeat domain 36B)
- ANXA4 (annexin A4)
- ASS1 (argininosuccinate synthase 1)
- ATP9A (ATPase phospholipid transporting 9A)
- BACE2 (beta-secretase 2)
- BEX1 (brain expressed X-linked 1)
- BHLHE41 (basic helix-loop-helix family member e41)
- BNIP3L (BCL2 interacting protein 3 like)
- C14orf132 (chromosome 14 open reading frame 132)
- CCNG1 (cyclin G1)
- CD55 (CD55 molecule (Cromer blood group))
- CDC42BPA (CDC42 binding protein kinase alpha)
- CLIC5 (CLIC family member 5)
- CTSA (cathepsin A)
- CXADR (CXADR cell adhesion molecule)
- DAB2 (DAB adaptor protein 2)
- DRAM1 (DNA damage regulated autophagy modulator 1)
- DSP (desmoplakin)
- DYNLT3 (dynein light chain Tctex-type 3)
- EDN1 (endothelin 1)
- EFNA1 (ephrin A1)
- EIF4A2 (eukaryotic translation initiation factor 4A2)
- ERBB3 (erb-b2 receptor tyrosine kinase 3)
- FGFR2 (fibroblast growth factor receptor 2)
- FOXO4 (forkhead box O4)
- GDPD5 (glycerophosphodiester phosphodiesterase domain containing 5)
- GLUL (glutamate-ammonia ligase)
- GOLGA8A (golgin A8 family member A)
- GOLGA8B (golgin A8 family member B)
- GOLGA8H (golgin A8 family member H)
- GPR137B (G protein-coupled receptor 137B)
- GSN (gelsolin)
- GUSBP3 (GUSB pseudogene 3)
- H2AC25 (H2A clustered histone 25)
- H2AC6 (H2A clustered histone 6)
- H2BC5 (H2B clustered histone 5)
- HLA-E (major histocompatibility complex, class I, E)
- HLA-F (major histocompatibility complex, class I, F)
- HNMT (histamine N-methyltransferase)
- ID4 (inhibitor of DNA binding 4)
- IFI44L (interferon induced protein 44 like)
- IFITM1 (interferon induced transmembrane protein 1)
- IGBP1 (immunoglobulin binding protein 1)
- IGF1R (insulin like growth factor 1 receptor)
- INHBA (inhibin subunit beta A)
- INSIG2 (insulin induced gene 2)
- IRF7 (interferon regulatory factor 7)
- IRS2 (insulin receptor substrate 2)
- ISG20 (interferon stimulated exonuclease gene 20)
- ITGB4 (integrin subunit beta 4)
- JAG1 (jagged canonical Notch ligand 1)
- JUP (junction plakoglobin)
- LGALS3 (galectin 3)
- LGALS8 (galectin 8)
- LINC00342 (long independently transcribed non-coding RNA 342)
- LMO2 (LIM domain only 2)
- LTB (lymphotoxin beta)
- LYZ (lysozyme)
- MAFF (MAF bZIP transcription factor F)
- MAP3K8 (mitogen-activated protein kinase kinase kinase 8)
- MMP7 (matrix metallopeptidase 7)
- MN1 (MN1 proto-oncogene, transcriptional regulator)
- MSLN (mesothelin)
- MTSS1 (MTSS I-BAR domain containing 1)
- MVP (major vault protein)
- MXI1 (MAX interactor 1, dimerization protein)
- NDRG1 (N-myc downstream regulated 1)
- NEBL (nebulette)
- NOP53 (NOP53 ribosome biogenesis factor)
- NPDC1 (neural proliferation, differentiation and control 1)
- NUPR1 (nuclear protein 1, transcriptional regulator)
- OPTN (optineurin)
- ORAI3 (ORAI calcium release-activated calcium modulator 3)
- OSBPL1A (oxysterol binding protein like 1A)
- PBXIP1 (PBX homeobox interacting protein 1)
- PCK1 (phosphoenolpyruvate carboxykinase 1)
- PHYH (phytanoyl-CoA 2-hydroxylase)
- PIEZO2 (piezo type mechanosensitive ion channel component 2)
- PIK3IP1 (phosphoinositide-3-kinase interacting protein 1)
- PNRC1 (proline rich nuclear receptor coactivator 1)
- PROM1 (prominin 1)
- RAB13 (RAB13, member RAS oncogene family)
- RAB4A (RAB4A, member RAS oncogene family)
- RAP1GAP (RAP1 GTPase activating protein)
- RASSF2 (Ras association domain family member 2)
- RSRP1 (arginine and serine rich protein 1)
- SAT1 (spermidine/spermine N1-acetyltransferase 1)
- SH3BGRL (SH3 domain binding glutamate rich protein like)
- SLC12A2 (solute carrier family 12 member 2)
- SLC1A1 (solute carrier family 1 member 1)
- SLC38A1 (solute carrier family 38 member 1)
- SMAD3 (SMAD family member 3)
- SOX4 (SRY-box transcription factor 4)
- SPON1 (spondin 1)
- STXBP1 (syntaxin binding protein 1)
- SULT1C2 (sulfotransferase family 1C member 2)
- TGFB2 (transforming growth factor beta 2)
- TNFAIP3 (TNF alpha induced protein 3)
- TNFRSF11B (TNF receptor superfamily member 11b)
- TOX3 (TOX high mobility group box family member 3)
- TPP1 (tripeptidyl peptidase 1)
- TRAF5 (TNF receptor associated factor 5)
- TRAPPC6A (trafficking protein particle complex subunit 6A)
- TRIB1 (tribbles pseudokinase 1)
- TRIM29 (tripartite motif containing 29)
- TSPAN8 (tetraspanin 8)
- TXNIP (thioredoxin interacting protein)
- UCP2 (uncoupling protein 2)
- USP34 (ubiquitin specific peptidase 34)
- VAT1 (vesicle amine transport 1)
- WDR19 (WD repeat domain 19)
- WDTC1 (WD and tetratricopeptide repeats 1)
- WIF1 (Wnt inhibitory factor 1)
- WLS (Wnt ligand secretion mediator)
- YPEL5 (yippee like 5)
- ZKSCAN1 (zinc finger with KRAB and SCAN domains 1)
- ZNF277 (zinc finger protein 277)

Down-regulated or lower (98):
BIRC5, TPX2, FABP7, CCNA2, RFC3, GINS2, ANP32E, HLA-DQA1, HPRT1, TMPO, XIST, MAD2L1, CHEK2, SHCBP1, NCAPG, CENPN, MCM4, NUP98, PLK1, BUB1, DLGAP5, TACC3, MKI67, CENPU, POLE2,
CDCA8, ZWINT, SUV39H1, CDC25A, FABP5, CDCA3, POSTN, IGHM, MELK, POLA2, CTNNAL1, SKP2, IGFBP6, LBR, MCM6, ASF1B, MCAM, PBK, PRPF4, TTK, DNAJC9, SMC4, NME1, DTL, PRC1,
RANBP1, ARPC5L, SMC2, FOXM1, CCNB2, PCDH9, CXCL8, TRIP13, ESPL1, CENPA, OIP5, HJURP, FEN1, KIF18B, KIF4A, CDKN3, AURKA, MCM5, NCAPD3, RRM2, GINS3, MALL, CDK1, SRM, VRK1,
TIPIN, UBE2C, CDC45, CDC20, DDX39A, DKK1, SPAG5, GTSE1, SPC25, CEP55, MYBL2, FOSL1, TMEM109, YKT6, CDC6, KRT13, MAL, KIF20A, MAPK13, HSPA6, SRSF7, ASPM, MCM10
